CPC006 PC3 24H-gemcitabine-0.08
Homo sapiens, Enrichr library LINCS L1000 Chem Pert

Set type: genes differentially expressed after treatment with a drug or compound
Resource: https://clue.io/

Up-regulated or higher (114):
ABHD2 ACAA2 ACSF2 ADRA1A AHNAK AK2 AKAP13 AKR1B1 AMD1 ANO10 AP2S1 APOE APOF APPBP2 AQP1 ARMC6 ASRGL1 ATF1 ATP1A1 AURKA BAZ2A BBS4 BCL2L13 BICD2 BRD3OS
BTD C2CD5 CA3 CACNA1D CALCRL CASKIN2 CCL25 CCR9 CD33 CDC14B CDC16 CDC40 CDH3 CDKN2D CLDND1 CNOT1 CNPPD1 COL4A3 CRB1 CRTC3 CRY2 DNAI2 DPT DUSP7 EFNB2
EID1 ENPP1 EPRS1 ESR1 FUBP1 GAPDH GCLC GEMIN4 GNL3L GPR107 GTPBP8 GYS1 HEBP1 HEXB HIF3A HLF HLTF HNRNPAB HNRNPH3 HOXA11 IDH2 ITCH ITGA4 JUN KDM4A
KIF1B LAMA3 LAP3 LILRB3 MVB12B MYCBP NFATC3 NFIB NOP14-AS1 NOS3 NPEPL1 NRP2 PECR PHC1 PHKB PKP3 PPFIBP2 PPIA PPP2R5D PRDX3 PTPRC RAB11FIP2 RASA1 RPA1 RREB1
SNCA SNX6 SZRD1 TAF1D TAFAZZIN TAPBPL TGM2 UBE2C VEGFA WNT7A WSB1 WSB2 YRDC ZNF148

Down-regulated or lower (82):
BAD, CIB2, NRSN2, ENOPH1, GRK3, ATP5MJ, STAT5B, LHCGR, SLC5A6, WDR26, HEG1, GFI1B, CD86, RPN1, ANKRD36BP2, KRT8P12, HGFAC, LSR, ATP2B1, ASS1, PRB1, CD47, CDC14A, GPATCH3, CDKL5,
CIZ1, ARHGAP25, B4GALT7, DOCK6, ZNF862, CDK5RAP3, ANXA5, HLA-DMA, PPP6R1, CISD1, ZNF83, CD84, CIC, OXCT1, HGF, P4HA2, CNTLN, EIF4G1, ZNF787, RUVBL1, ASB1, AURKA, GTF2A1, HTATSF1, GPR137,
ERAP1, ODR4, DPF2, CASP10, DENR, MELK, DAXX, CDADC1, CLTA, ZNF821, ASAP3, ABCC6, NRTN, HMGA2, EXOC5, PUM2, RAI14, SZRD1, EPHA2, ZNHIT3, AMBN, BTN3A1, ARHGDIB, PRUNE1, TFDP1,
DHRS2, NRAS, CSN2, ZNF79, ARMC8, DPP4, HROB
